Gene set: CPC014 A375 6H-BRD-K91701654-10.0
Species: Homo sapiens
Database: Enrichr library LINCS L1000 Chem Pert
Set type: genes differentially expressed after treatment with a drug or compound
Resource: https://clue.io/

Up-regulated or higher (43):
- HUS1 (HUS1 checkpoint clamp component)
- PLP1 (proteolipid protein 1)
- EDA2R (ectodysplasin A2 receptor)
- B9D2 (B9 domain containing 2)
- ELOC (elongin C)
- SSTR3 (somatostatin receptor 3)
- CD86 (CD86 molecule)
- GORASP2 (golgi reassembly stacking protein 2)
- IFT122 (intraflagellar transport 122)
- EHD2 (EH domain containing 2)
- COCH (cochlin)
- PDGFRA (platelet derived growth factor receptor alpha)
- ITGB2 (integrin subunit beta 2)
- EBP (EBP cholestenol delta-isomerase)
- OXCT1 (3-oxoacid CoA-transferase 1)
- L1CAM (L1 cell adhesion molecule)
- DSP (desmoplakin)
- EXOG (exo/endonuclease G)
- RPL18 (ribosomal protein L18)
- HACD3 (3-hydroxyacyl-CoA dehydratase 3)
- LST1 (leukocyte specific transcript 1)
- SIKE1 (suppressor of IKBKE 1)
- EIF4A1 (eukaryotic translation initiation factor 4A1)
- DNTTIP2 (deoxynucleotidyltransferase terminal interacting protein 2)
- SLC22A1 (solute carrier family 22 member 1)
- WASF3 (WASP family member 3)
- CNOT8 (CCR4-NOT transcription complex subunit 8)
- ALDH18A1 (aldehyde dehydrogenase 18 family member A1)
- LOXL1 (lysyl oxidase like 1)
- STX1A (syntaxin 1A)
- DIAPH2-AS1 (DIAPH2 antisense RNA 1)
- TMEM267 (transmembrane protein 267)
- PTK2B (protein tyrosine kinase 2 beta)
- IFNA2 (interferon alpha 2)
- KIF15 (kinesin family member 15)
- IGF1R (insulin like growth factor 1 receptor)
- PKLR (pyruvate kinase L/R)
- COX7A2 (cytochrome c oxidase subunit 7A2)
- ELK4 (ETS transcription factor ELK4)
- BBS4 (Bardet-Biedl syndrome 4)
- CENPN (centromere protein N)
- PLXNA1 (plexin A1)
- CBLL1 (Cbl proto-oncogene like 1)

Down-regulated or lower (89):
- ABCA5 (ATP binding cassette subfamily A member 5)
- ABCA6 (ATP binding cassette subfamily A member 6)
- ACSBG1 (acyl-CoA synthetase bubblegum family member 1)
- ACTG1 (actin gamma 1)
- ADAM17 (ADAM metallopeptidase domain 17)
- ADAM22 (ADAM metallopeptidase domain 22)
- ADAM23 (ADAM metallopeptidase domain 23)
- ADAR (adenosine deaminase RNA specific)
- ADD3 (adducin 3)
- ADM (adrenomedullin)
- AGPAT3 (1-acylglycerol-3-phosphate O-acyltransferase 3)
- AGPAT4 (1-acylglycerol-3-phosphate O-acyltransferase 4)
- AKR1B1 (aldo-keto reductase family 1 member B)
- AKT1 (AKT serine/threonine kinase 1)
- ALDH7A1 (aldehyde dehydrogenase 7 family member A1)
- ALG12 (ALG12 alpha-1,6-mannosyltransferase)
- ALX3 (ALX homeobox 3)
- AMACR (alpha-methylacyl-CoA racemase)
- AOX1 (aldehyde oxidase 1)
- APBB2 (amyloid beta precursor protein binding family B member 2)
- APOE (apolipoprotein E)
- APPBP2 (amyloid beta precursor protein binding protein 2)
- ARHGAP19 (Rho GTPase activating protein 19)
- ARHGAP22 (Rho GTPase activating protein 22)
- ARHGAP25 (Rho GTPase activating protein 25)
- ASIC2 (acid sensing ion channel subunit 2)
- ATP11A (ATPase phospholipid transporting 11A)
- ATP2B1 (ATPase plasma membrane Ca2+ transporting 1)
- ATP2C1 (ATPase secretory pathway Ca2+ transporting 1)
- ATXN2L (ataxin 2 like)
- BCL2L10 (BCL2 like 10)
- BHLHE40 (basic helix-loop-helix family member e40)
- C2 (complement C2)
- CA4 (carbonic anhydrase 4)
- CACNB1 (calcium voltage-gated channel auxiliary subunit beta 1)
- CAPN10 (calpain 10)
- CARMIL1 (capping protein regulator and myosin 1 linker 1)
- CCL18 (C-C motif chemokine ligand 18)
- CCR9 (C-C motif chemokine receptor 9)
- CDC40 (cell division cycle 40)
- CDH17 (cadherin 17)
- CDK8 (cyclin dependent kinase 8)
- CDKN2D (cyclin dependent kinase inhibitor 2D)
- CEP135 (centrosomal protein 135)
- CEP68 (centrosomal protein 68)
- CEP83 (centrosomal protein 83)
- CHD7 (chromodomain helicase DNA binding protein 7)
- CHD8 (chromodomain helicase DNA binding protein 8)
- CHMP6 (charged multivesicular body protein 6)
- CLU (clusterin)
- DCUN1D4 (defective in cullin neddylation 1 domain containing 4)
- DICER1 (dicer 1, ribonuclease III)
- DLEC1 (DLEC1 cilia and flagella associated protein)
- ENDOU (endonuclease, poly(U) specific)
- ENSA (endosulfine alpha)
- FAM149B1 (family with sequence similarity 149 member B1)
- FAM153A (family with sequence similarity 153 member A)
- FCGR2C (Fc gamma receptor IIc (gene/pseudogene))
- FEV (FEV transcription factor, ETS family member)
- FMO2 (flavin containing dimethylaniline monoxygenase 2)
- GH1 (growth hormone 1)
- GHITM (growth hormone inducible transmembrane protein)
- GHRHR (growth hormone releasing hormone receptor)
- GNA11 (G protein subunit alpha 11)
- GTF3C2 (general transcription factor IIIC subunit 2)
- GYS1 (glycogen synthase 1)
- HDAC6 (histone deacetylase 6)
- HFE (homeostatic iron regulator)
- HLA-DMA (major histocompatibility complex, class II, DM alpha)
- HLTF (helicase like transcription factor)
- HSD17B11 (hydroxysteroid 17-beta dehydrogenase 11)
- IGFBP1 (insulin like growth factor binding protein 1)
- IGFBP2 (insulin like growth factor binding protein 2)
- JPT2 (Jupiter microtubule associated homolog 2)
- LINC01565 (long independently transcribed non-coding RNA 1565)
- MIA2 (MIA SH3 domain ER export factor 2)
- MTCL1 (microtubule crosslinking factor 1)
- MTERF3 (mitochondrial transcription termination factor 3)
- NALF1 (NALCN channel auxiliary factor 1)
- PDIA6 (protein disulfide isomerase family A member 6)
- PLSCR1 (phospholipid scramblase 1)
- PPP2R5D (protein phosphatase 2 regulatory subunit B'delta)
- PTPN1 (protein tyrosine phosphatase non-receptor type 1)
- PTPN21 (protein tyrosine phosphatase non-receptor type 21)
- SGF29 (SAGA complex associated factor 29)
- SH3BP5 (SH3 domain binding protein 5)
- SMNDC1 (survival motor neuron domain containing 1)
- TMPRSS3 (transmembrane serine protease 3)
- ZNF148 (zinc finger protein 148)
